Organism: Mus musculus
Source: Enrichr library HDSigDB Mouse 2021
Set type: gene signatures collected for Huntington's disease research
Resource: https://www.hdinhd.org/

Genes (76):
Sln, Kcnh4, Krt9, Cdkl2, Pwwp2b, Mas1, Htr2c, Steap4, Tnnt2, Kcnab1, Sbsn, Id4, Gipc2, Atp6v1c2, Clspn, Neto2, Pomc, Myo7b, Ankrd35, Gpr153, Tmem72, Fndc9, Traip, Rgs4, Rasl10a,
Fgf3, Abi3bp, Upb1, Kcnj13, Gpx6, Adora2a, Dbp, Skap2, Gpd1, Spata21, Cnr1, Taf4b, Aqp1, Dgat2l6, Cacnb3, Abcf2, Cntn6, Il17rc, Spmap2, B3gat1, Cga, Ptprh, Rbp4, Nrn1l, Sohlh1,
Tmem114, Prl, Penk, Abcb8, Scn4b, Enpp5, St8sia3, Ppp4r4, Tmprss6, Phex, Slc4a11, Poglut2, Rgs14, Asl, Grk4, Klhl1, Sec14l3, Plk5, Arpp21, Ddit4l, Kcng1, B4galt7, Odf4, Ttr, Wnt4,
Pipox

Gene list: Differentially Expressed Genes In Striatum Of 2 Mon HD Q175 Mice Vs Q20 PMID26900923
Study: PMID:26900923
